# BRD-K60287130

Organism: Homo sapiens
Source: Harmonizome dataset LINCS L1000 CMAP Chemical Perturbation Consensus Signatures
Set type: small molecule perturbation
Association: gene-small molecule associations by differential expression of gene following small molecule perturbation
Measurement: gene expression by L1000 assay

Increased expression (187):
NUP133, JUN, URB2, RBM15B, H2AX, NACC2, SLC4A1, EPHA2, TNF, CAPN1, ABCB6, HPS6, DIPK1A, AEN, EIF3G, KEAP1, CX3CR1, POMGNT1, CDIP1, FOS, TRIM13, TRIM29, TUBB4B, PTCD1, AMOTL2,
FAT2, RBM8A, DLGAP5, ISG20L2, FBL, MEPCE, HBD, MALT1, CDH3, ACTL6B, GPX1, TCP10L, PPAN, TAF5L, TMCC2, FMO3, PPP2R3A, HMBS, METTL2B, CUTA, RRP1B, USP14, ATP10A, PSRC1, RIC8A,
PEX6, MYOD1, CLUH, DYNLL1, MRM3, DHPS, EGR1, IFT22, CDS2, RBKS, HDAC6, ECSIT, AHSP, CTNND1, BIK, SPTA1, TARDBP, POLRMT, MTCL1, CCT7, MAP2K3, MRPL4, RAP2B, TSPY1, TCEAL4,
CDC42EP3, CSNK2A2, DMAC2, HPD, JMJD4, LYN, SFN, RPH3A, GPR3, INPP5D, IRGQ, IFIT1, SACS, PDE6B, HERC3, ASIC1, IER3, CTIF, EIF4ENIF1, SARS2, CD38, USP20, SLC66A2, FOSB, TMEM115,
ADGRL2, BCL7B, KLHL21, KLF13, FMO2, SGK1, TUBB3, KRT5, NTM, ERBB4, EHD3, ZNF232, RAD23A, CCDC81, UQCC1, LRRC40, RABGGTA, NUP153, DNTTIP2, ADAM19, EFNB2, CCNE1, GCLM, MCM7, INCENP,
WDR18, GFI1B, CDK14, RAB14, CDC42EP2, LHPP, CCND1, APC2, WSCD1, KRT16, ASB6, UBAC1, NFAT5, ASMTL, PPP1R10, HOXC8, SRRM1, ZBED1, TENM4, PIP, DHRS7B, IFT88, BRD3, NINJ2, YJU2,
PPP4R1, RAB3B, DMTN, KRT23, ACVR2B, CD19, KRAS, PAX2, IFIT5, CNN1, CDH6, VPS51, KRT15, HES2, KCNA5, KLF12, SMAD7, MYL6B, CD33, LRRK1, PRKCI, PYGL, FBXL2, ARHGAP24, PPM1G,
IER5, ST6GAL1, IFIT3, TOMM20, CA12, SNPH, STXBP2, EIF2B4, TOR1A, SLC14A1, CDK9, NCLN

Decreased expression (166):
DDIT4, CALU, LGALS8, PSAT1, XPOT, TMEM59, EIF2S2, INHBE, NACA, PPCS, HSP90B1, PHGDH, GNS, CRELD2, SERF2, CLEC2B, RPL15, SDF2L1, TOM1L1, CHRNA6, RHEBP1, DNAJC10, LYVE1, SLC1A4, CRIP1,
KLK13, VAMP7, PIWIL1, PTPRH, SRP14, MOCOS, NAP1L1, MANBA, TAX1BP1, NUPR1, DEPDC1B, TSC22D3, MIA, HAX1, LSM8, SEL1L, PIK3C2B, RPL30, SLC19A3, MAGT1, GGCT, ABCG1, PCK2, ACO1, AGA,
TMEM208, SLC25A40, MFSD6, MAPKAPK5-AS1, SSR1, COA1, ATP6V1F, PDIA4, TMED2, GALNT12, CARS1, DGKE, ETFDH, UGT8, PDIA6, KLK12, LINS1, EIF1B, IRAK4, BET1, GABRA2, TSPAN13, SI, TSPAN3, HERPUD1,
TSPO, UFSP2, VKORC1, MAGEA1, ATF4, APOD, OGA, GCC2, ATXN3, THAP9, SSR4, UFD1, PPIC, ERBB3, ASCC1, TUSC3, SLC35B1, ME1, RLBP1, ERO1B, NDUFB2, CTDSP2, XBP1, GRHPR, DAP3,
PAPSS2, PIGT, ASNS, RNFT1, EZH2, MTNAP1, FDFT1, RPL6, COX6C, HPGD, SNX13, ZNF480, MAGEC2, ATP6V0E1, CRELD1, LAMB1, TFG, ORMDL2, COXFA4, SNX29P2, ARL1, GTF2H2B, COX4I1, CHCHD2, MAGEA10,
CTSA, MARCO, PCDHGB5, SLC25A21, RPL17, CREG1, MLH1, ZNF227, ARL14, PSPH, H2AC6, INSIG2, SMPD3, PDCD6, SEC24D, CRYBB2P1, TNXB, SFRP5, SERPINA6, CSGALNACT2, PRDM13, MAGEL2, COL9A3, EDN3, ZFP69B,
ZNF614, MMP16, RAN, IPO8, HERC2P3, NEK7, SLC33A1, MBTPS1, RFC1, PDPN, IL6ST, TMED10, TMEFF1, ATP6AP1, NXPH4, APOE
